Screen: Cell-essential genes in KYSE-410
Species: Homo sapiens
Database: BioGRID ORCS
Cells: KYSE-410 (Esophageal Squamous Cell Carcinoma Cell Line)
Setup: Timecourse, 18 Doublings
Phenotype: cell proliferation
Library: CRISPRn targeted epigenetic regulator library (Wöhrle, 2019) (CRISPRn, knockout, Cas9)
Format: Pool, negative selection
Genes scored: 179
Analysis: Robust-rank aggregation (RRA)
Hit criterion: Score.1 (RRA score) < -0.5
Study: Ehrenhöfer-Wölfer K (2019), PMID 31406271

Hits (77):
- BRD4 (bromodomain containing 4): RRA score -7.38
- HDAC3 (histone deacetylase 3): RRA score -5.68
- BRD2 (bromodomain containing 2): RRA score -5.56
- KDM1A (lysine demethylase 1A): RRA score -5.16
- ELP3 (elongator acetyltransferase complex subunit 3): RRA score -4.94
- PRMT5 (protein arginine methyltransferase 5): RRA score -4.93
- GTF3C4 (general transcription factor IIIC subunit 4): RRA score -4.52
- KAT5 (lysine acetyltransferase 5): RRA score -4
- KDM8 (lysine demethylase 8 (putative)): RRA score -3.84
- SETD2 (SET domain containing 2, histone lysine methyltransferase): RRA score -3.71
- KAT8 (lysine acetyltransferase 8): RRA score -3.54
- TTF2 (transcription termination factor 2): RRA score -3.29
- KMT5A (lysine methyltransferase 5A): RRA score -3.26
- INO80 (INO80 complex ATPase subunit): RRA score -3.23
- SMARCA4 (SWI/SNF related BAF chromatin remodeling complex subunit ATPase 4): RRA score -3.11
- BAZ1B (bromodomain adjacent to zinc finger domain 1B): RRA score -3.07
- RPL9 (ribosomal protein L9): RRA score -3.07
- SETD1B (SET domain containing 1B, histone lysine methyltransferase): RRA score -3.04
- KAT2A (lysine acetyltransferase 2A): RRA score -3.03
- TRIM28 (tripartite motif containing 28): RRA score -2.96
- CHD4 (chromodomain helicase DNA binding protein 4): RRA score -2.91
- RPA3 (replication protein A3): RRA score -2.91
- NSD1 (nuclear receptor binding SET domain protein 1): RRA score -2.75
- POLR2A (RNA polymerase II subunit A): RRA score -2.6
- NCOA3 (nuclear receptor coactivator 3): RRA score -2.58
- EP300 (EP300 lysine acetyltransferase): RRA score -2.53
- TAF1 (TATA-box binding protein associated factor 1): RRA score -2.47
- CHD8 (chromodomain helicase DNA binding protein 8): RRA score -2.36
- KDM2A (lysine demethylase 2A): RRA score -2.35
- BRD1 (bromodomain containing 1): RRA score -2.16
- NAT10 (N-acetyltransferase 10): RRA score -2.11
- SETD1A (SET domain containing 1A, histone lysine methyltransferase): RRA score -2.04
- CDK1 (cyclin dependent kinase 1): RRA score -2
- KDM2B (lysine demethylase 2B): RRA score -1.93
- CDK9 (cyclin dependent kinase 9): RRA score -1.92
- KMT2B (lysine methyltransferase 2B): RRA score -1.9
- KDM3B (lysine demethylase 3B): RRA score -1.88
- DOT1L (DOT1 like histone lysine methyltransferase): RRA score -1.88
- SRCAP (Snf2 related CREBBP activator protein): RRA score -1.81
- KAT7 (lysine acetyltransferase 7): RRA score -1.67
- SIRT2 (sirtuin 2): RRA score -1.62
- ZMYND8 (zinc finger MYND-type containing 8): RRA score -1.49
- BRD9 (bromodomain containing 9): RRA score -1.4
- RPL23A (ribosomal protein L23a): RRA score -1.33
- EP400 (E1A binding protein p400): RRA score -1.2
- SNAP47 (synaptosome associated protein 47): RRA score -1.11
- PRMT1 (protein arginine methyltransferase 1): RRA score -1.1
- EHMT2 (euchromatic histone lysine methyltransferase 2): RRA score -1.09
- BRPF1 (bromodomain and PHD finger containing 1): RRA score -1.06
- KDM5B (lysine demethylase 5B): RRA score -1.02
- PCNA (proliferating cell nuclear antigen): RRA score -1.01
- EHMT1 (euchromatic histone lysine methyltransferase 1): RRA score -0.981
- BRD8 (bromodomain containing 8): RRA score -0.963
- KDM3A (lysine demethylase 3A): RRA score -0.954
- NSD2 (nuclear receptor binding SET domain protein 2): RRA score -0.924
- PADI4 (peptidyl arginine deiminase 4): RRA score -0.897
- JMJD6 (jumonji domain containing 6, arginine demethylase and lysine hydroxylase): RRA score -0.878
- CECR2 (CECR2 histone acetyl-lysine reader): RRA score -0.83
- SIRT5 (sirtuin 5): RRA score -0.812
- HDAC2 (histone deacetylase 2): RRA score -0.764
- KMT2E (lysine methyltransferase 2E (inactive)): RRA score -0.694
- SHPRH (SNF2 histone linker PHD RING helicase): RRA score -0.689
- SIRT6 (sirtuin 6): RRA score -0.686
- HDAC11 (histone deacetylase 11): RRA score -0.663
- CHD3 (chromodomain helicase DNA binding protein 3): RRA score -0.662
- NCOA2 (nuclear receptor coactivator 2): RRA score -0.646
- KMT2A (lysine methyltransferase 2A): RRA score -0.638
- TET3 (tet methylcytosine dioxygenase 3): RRA score -0.583
- SIRT4 (sirtuin 4): RRA score -0.58
- PRMT7 (protein arginine methyltransferase 7): RRA score -0.539
- ATAT1 (alpha tubulin acetyltransferase 1): RRA score -0.536
- ATRX (ATRX chromatin remodeler): RRA score -0.529
- JMJD7 (jumonji domain containing 7): RRA score -0.525
- SIRT7 (sirtuin 7): RRA score -0.519
- NCOA1 (nuclear receptor coactivator 1): RRA score -0.51
- HIF1AN (hypoxia inducible factor 1 subunit alpha inhibitor): RRA score -0.507
- SETDB1 (SET domain bifurcated histone lysine methyltransferase 1): RRA score -0.503
